Organism: Homo sapiens
Source: Enrichr library L1000 Kinase and GPCR Perturbations
Set type: genes differentially expressed after knockdown, knockout, mutation or overexpression of the named gene
Resource: https://clue.io/

Up-regulated or higher (300):
HOXA6, TMEM62, SRCAP, DIAPH2-AS1, XIAP, IL17RC, PITX2, RBM12, GPR39, SLC28A1, BET1L, SCP2, DRICH1, PLP1, CSDE1, MAFK, TAOK2, PKP3, PSG11, ZSCAN2, PSMC3IP, GLYR1, SMURF1, UMPS, GPC1,
COQ8A, RASAL2, ABCA7, PELP1, CYLC1, ELP6, ADAMTS20, CNOT9, CHRNA10, KLF12, IFNA1, LINS1, NRF1, PI4KB, MIP, H3C11, SMIM2, TAS2R14, FAAP24, C1orf159, ZNF668, GHRHR, ZBTB14, CEP152, NSUN5P1,
FSHB, MYO7A, BAGE, CRYBB2P1, LIPF, MAEA, PAPPA2, UBE3A, LIG3, ZNF142, EIF2B5, GOLGA6A, FZD7, POU5F1P3, ARHGEF11, SPATA6L, CYTH2, SP4, ADAM5, CNTN5, ZKSCAN5, TNN, KIR3DX1, FBP2, NSUN5P2,
LDLR, FER1L4, POLQ, IFNA10, PAM16, PLK4, CYB5B, UBA6, FBXW10B, LARP4B, TOP3A, ZXDB, ZFP2, KRTAP4-7, MYOZ3, ARHGAP11A, FGF23, ZNF695, MBD2, FUT5, PRDM10, PSMD13, CFAP410, PRO2012, ADPGK,
DLX4, CACNG5, SRRT, GPATCH8, ASMT, SMG5, KCNK1, NCOA2, PEX16, NSUN7, H2BC15, LINC00328, GJC1, IL36R, FAM66D, SH3GL3, B4GALT1, QSER1, HIF1AN, TRMO, CNPY4, MAGEB3, LOC100507630, MAML3, RBM17,
TRAV8-3, LAGE3, GALR1, SMO, FLJ11710, RAB40A, TAS2R13, SSX7, LLPH, KIF25, SMAD5-AS1, ZNF549, AARSD1, TP53I11, CTAGE1, CLCF1, ZNF208, SYNGR3, BFSP2, DCUN1D2, POU1F1, RNASEL, ID2B, PPRC1, HCN4,
PPIEL, ZNF221, PSMD4, RBFA, LOC100130331, ABCA11P, ACOT11, RNF25, HSD17B3, ATG5, XRCC4, BRCA2, MTMR8, P2RX2, IPPK, MAL, AVPR1A, GH2, GPX5, NPY4R, MRE11, NOX3, DIO3, POMC, KRTAP1-3,
H1-5, GUCY1B2, SCN8A, FAM204A, BAZ1B, GSTCD, F2RL3, PDE6H, PDX1, ADGRV1, GFM1, PIP5K1A, YY2, NGFR, TEDC2, PAX2, IFT54, GUCA1B, CCL27, ITFG2, MAGEB4, MKRN3, TRIM3, PRKCA, GRIP2,
AP4E1, SETX, ABHD6, ZNF117, C5AR2, TSHB, FGF8, POLR1F, NF2, KCNMB2, RFC1, PTPN9, PTPN2, BBS7, ZNF225, HRH4, ING1, SRSF2, PCDHA3, PIK3C2G, RPS6KA6, KIAA1654, CYP7B1, MYBBP1A, NEU2,
SP1, LOC100287590, TMEM248, ACOX1, POU5F1P4, PPFIBP2, SMC4, LAMB4, ANKRD34C, HTR7, RIC8A, FKRP, SEMA4F, NDUFB11, IDE, PIK3C3, GPR107, CPLANE2, MAN1A2, CCR8, SIX2, RNLS, CCDC134, NCAPH2, TBX19,
SLC24A1, YWHAH-AS1, HEPH, ENSA, CDK20, GPR45, RAD21L1, ZIM2, NOL12, CDK3, DCAF8, KRTAP2-4, MCM3AP, GNAI3, CHIA, GNRHR, HESX1, PLEKHA6, GRM6, RAD51D, DDX56, LATS1, GJA8, FLJ20712, SIRT5,
ATG10, MGAT5, USP29, ARMC9, BUD31, NSD1, SMAD6, DMC1, NSUN5, HCFC1, HRH2, SLC25A44, NOP14-AS1, CIRBP, PXN, GUCY2F, TLL2, KIF25-AS1, LOC100130741, GON4L, RUSC1, TMOD2, PCDHA2, KLF8, TRPM3

Down-regulated or lower (300):
ABCD2, ABCF2, ABHD8, ACR, ADAM22, ADAM30, ADD2, ADGB, ADM2, ADPRH, ADTRP, AGK, AGPS, ALX3, AMELY, ANGEL1, ANKRA2, AP5M1, APOL5, ARFRP1, ARSF, ASIC3, ATAD3A, ATP5MC2, ATXN2,
AZGP1P1, BCAN, BICRAL, BPY2, BRAP, BRD7P3, BRME1, C6orf15, CABP5, CACNA1I, CAMKK2, CAPN15, CCIN, CCNT2, CD244, CD44, CDK19, CDKN2A-AS1, CDKN2D, CFL1, CHRM5, CHRND, CHRNE, CNGB1, COG7,
COLQ, COPS7A, CRYGA, CSF2, CTNS, DCHS2, DCLK2, DDIT4, DDO, DDR1-DT, DGCR5, DHX29, DISC1, DKKL1, DLD, DLEC1, DNAH2, DNAJC16, DRAP1, DRD4, DTNB, DUSP13B, DYM, DYRK1A, ECE1,
ECE2, ECH1, EDA, EEF1G, EFNA2, EML3, EPOR, ESF1, ESRRA, ESRRB, ESS2, ETFB, FAAP100, FAM153A, FAM224A, FAM3A, FBXO24, FBXO41, FGF16, FN3K, FNDC8, FOLR3, FOXE3, FRMD1, FRS3,
FZD8, GABRB2, GABRR1, GATA1, GCNT2, GDF15, GDF5, GFRA3, GNPTAB, GNRH2, GP6, GPC5, GPR25, GPR4, GRIK5, GRIN2B, GRK1, GRM4, HADHB, HCRT, HECTD4, HEXA-AS1, HNRNPU, HOXB13, HOXD12,
HR44, HS3ST3B1, HTR1D, HTR4, HTR7P1, HUNK, HYDIN, ICA1, IFNA6, IRF2BP1, ITIH4, JAK3, JPH3, JUN, KCNB2, KCND3, KEL, KIR2DL1, KLF1, KLF15, KLHL20, KLK14, KSR1, LENEP, LFNG,
LOC100131532, LOC100131825, LOC282997, LRIT1, LRP5L, LRRC23, LRRC75B, MACROH2A1, MAGEC3, MAPK4, MC5R, MECOM, METTL5, MOGAT2, MORC3, MOS, MTM1, MTO1, MUSK, NDST3, NPBWR2, NPHP4, NT5M, NTN1, NUBP2,
OR10H2, OR12D2, OR1F2P, OR7C1, OTUB2, P2RX6, PART1, PAX3, PAX4, PDCL, PDGFB, PDPK1, PEX14, PHAF1, PHC3, PHLDB1, PLEKHA5, PLEKHG3, PLEKHM2, PLSCR2, PLSCR3, PPFIA4, PPIL2, PPIL6, PPY2P,
PRAMEF11, PRDM11, PRKACG, PRKAG2, PRKN, PROC, PRPS1L1, PTGS2, PVT1, PYCR1, PYGO1, RAN, RBM12B-AS1, RBM25, RBMXL2, RBMY2FP, RGS7, RGSL1, RHD, RHEB, RITA1, RND3, ROBO4, RPL10L, RPL12,
RPL13A, RPL24, RPL28, RPL30, RPL9, RPS10, RPS12, RPS19, RPS28, RPS29, RPS3, RPS4X, RPS6, RS1, RSPH6A, RXFP3, RXRG, SARDH, SBNO1, SEC14L3, SLC25A23, SLC25A42, SLC28A2, SLC5A2, SLC6A2,
SLC8A1, SMAD9, SNTB2, SNTG2, SPTBN4, STK38, TBL1Y, TCEA2, TCP10L3, TDP1, TDP2, TEX13A, TFAP4, TMC7, TMEM50A, TNP2, TNPO2, TP53AIP1, TPT1, TRAPPC11, TRPC5, TSN, TSSK2, TTTY2, TUBB4A,
UBE2D2, UPK2, UPK3A, URB1, VPS13D, VWA8, WNT1, ZBTB1, ZC3H14, ZC3H7B, ZFR2, ZIC4, ZKSCAN3, ZMYM1, ZNF134, ZNF280D, ZNF473, ZNF556, ZNF667, ZNF76, ZNF814, ZP2, ZSCAN12, ZSCAN5A, ZSWIM1

Gene set: RPS6KB1 knockdown 96h HCC515
